# MGS732 Murine age11wk myocardium aortic banding failing v sham GSE36074

Organism: Mus musculus
Source: Enrichr library SysMyo Muscle Gene Sets
Set type: genes differentially expressed in disease samples or models against controls
Resource: http://sys-myo.rhcloud.com/

Down-regulated or lower (141):
Acaa2, Acadvl, Acot1, Acot7, Adhfe1, Adi1, Akr7a5, Aldh5a1, Aldob, Alkbh7, Alox5, Angpt1, Ano10, Apbb1, Aqp4, As3mt, Asb15, Atp5f1e, B330016D10Rik, BC004004, BC037032, Cabcoco1, Ces1d, Clcn3, Cmbl,
Cmtm8, Cmya5, Cnst, Cox7a1, Cpt2, Creg1, Decr1, Dglucy, Dhrs7c, Gpt, Dusp18, Ech1, Eci1, Efnb3, Egflam, Epb41l3, Ephx2, Fam174b, Fbp2, Fitm1, Fitm2, Fmc1, Ghr, Gm17546, Gm43672,
Gpt2, Gstk1, Gstm7, Gstt1, Gzmm, Hadh, Hhatl, Hjv, Hnmt, Hopx, Hsd11b1, Hsd17b10, Hsdl2, Ift81, Il15, Impa2, Kcnh2, Kcnv2, Klhdc1, Kyat3, Ldhd, Lgals4, Lifr, Lingo3, Lsm14b,
Macrod1, Mccc1, Mcee, Mlf1, Mlycd, Mme, Mmut, Mpped2, Mrgprh, Mrpl39, Mrps28, Mrps35, Ndufs7, Ndufv3, Neurl2, Opn4, Oxld1, Pank1, Paqr9, Pfdn6, Pfkfb1, Pgcka1, Phkg1, Pitpnc1, Pla2g5, Plbd1,
Plxnb1, Pm20d1, Ppil1, Ppm1l, Psmb2, Psme1, Pttg1, Rab3a, Rbfox1, Rdm1, Ret, Retnla, Rgs2, RP23-281H4.12, Rpl3l, Rtn2, Selenbp1, Slc16a7, Slc22a3, Slc25a20, Slc26a6, Slc36a2, Smco1, Smim5, Sorcs2,
Spata6l, Spta1, Tbc1d10c, Tcaim, Tcea3, Thap4, Tmem65, Tmod4, Tnni3, Tnni3k, Tnnt1, Ttll1, Urod, Vwa8, Zfyve21

Study: GSE36074
